# TAOK3 knockdown 96h HCC515

Organism: Homo sapiens
Source: Enrichr library L1000 Kinase and GPCR Perturbations
Set type: genes differentially expressed after knockdown, knockout, mutation or overexpression of the named gene
Resource: https://clue.io/

Up-regulated or higher (300):
EXTL1, IKBKG, PDK2, EPPIN, KLHL29, MYO7A, SERPINB13, ATP1B4, ATF6B, KLHL25, EHD2, GJA5, PEAK1, AGR2, AGER, CSDC2, LFNG, CTNS, PAX3, CSF1, MAPRE3, PLCG1, GNAT1, ARMC6, PGP,
PKD2L2, STAG3L4, GJC2, ZNF236, FAM215A, ZPR1P1, TONSL, VRTN, SIGLEC5, SOX1, PLEKHS1, PLAAT2, CDS1, RNF6, SQSTM1, SLC25A28, CAPN11, CADM4, NRP2, N4BP2L2-IT2, VENTXP1, SLC44A1, EXT2, IQSEC3, JPH2,
PLEKHH3, CENPO, ZNF221, BET1L, GIP, P2RY1, DYRK1A, KLHL11, DIS3, MAST1, PTGES2, MOB4, CREBZF, DOHH, GHITM, SORBS3, TNXB, LOC100129648, HOXD9, HLA-DRB6, SACK1E, PRX, ARFRP1, CYP2A7, SEC14L4,
PTDSS2, HCFC1, NKX2-5, HSF4, HS3ST3B1, VN1R1, RAX, ZNF695, DDR1-DT, CCHCR1, DNAAF8, P2RY6, HES2, KCNC2, RPL19, CIB2, TRIM3, VAV2, NDUFAF7, TAFAZZIN, SLC19A1, SLC38A1, H2AC18, ADAMTS13, CMTR1,
CD209, KIF22, MYL6, KCNC4, ZNF771, RASA3, RAB40AL, SNAPC2, TMPRSS15, NR0B2, SYF2, HSPA4, PRKAR1B, KIFC1, RPN1, LHCGR, WAPL, CYB561, GUCA1B, LGALS4, ERP44, NPR1, SPTLC1, ARL2BP, TICAM1,
F2RL3, CCDC70, UCP1, FAM120C, PRPF31, CACNB3, CYLD, GPR135, CACNA2D1, CACFD1, ZNF142, INSL6, DLG1, GPR32, HNRNPUL2, ATP8B3, TERF2IP, CABP5, ASIC3, VPS50, CYSLTR1, CELF3, KCNJ14, ACOX1, TCP10L3,
FOXC2, CASP3, FCN3, HESX1, PCDHGA3, SRC, TSEN2, SSTR5, NGF, MROH9, H2AC16, PGM5, CCDC85B, NDST1, ENTPD6, LPL, SP3P, PHLDB1, ZNF219, DNAJB12, SEPTIN4, PEX16, C10orf95, E2F1, PNLIPRP2,
CHRNA4, KCNQ4, TLX2, IPO9, GSG1, AVPR1B, FOXB1, XCR1, FGD2, ZNF205, REEP2, MLXIP, ZNF528, CYP2B6, SPHK2, PIK3R2, ERC2-IT1, GLRA1, CCSER2, INCENP, GCGR, TRIM31, COQ8B, RFXAP, CWF19L1,
GJC1, MC2R, EWSR1, HCN2, OAZ2, BIRC5, DBH, HAUS5, PSMB2, NPAS1, IL12B, FGD1, LOC145678, PAOX, NUP160, TPSG1, TEX12, PSMD11, RMND5A, CST8, FLJ13224, TSSK1B, CLDN11, ADRA1B, GPR137,
ZBP1, EPB41L4A, IL17A, MUSK, ADRA1A, NHERF2, ZSCAN12, PICALM, WRN, CABP2, SCARB1, HAND2, PPY2P, MLL4, P4HA2, SLC25A42, CMKLR1, CBLL1, ORC1, LOC257152, BABAM1, SNRK, HDAC6, SSX7, KIR3DX1,
GP6, AKAP4, PLOD3, LOC400084, MRM1, CLCN2, POU3F4, CYP2W1, OGFR, HOXB9, ZMYM5, MAPK8IP2, IRGC, HTR6, PRM1, SLC6A2, P2RX2, PGK2, TEX15, MAPK11, CRYBA1, ATP2B3, RAC2, PML, STIM1,
CRACDL, PPP2CB, ARL4D, CDC14A, CYLC1, SHPK, FNDC11, TSPAN2, FLJ20712, NACA2, RBM12B-AS1, PHF2, PRDM8, SMARCC1, RNF8, CIITA, FOXL1, USH2A, DHX34, LBX1, RAC3, BBC3, CDHR1, FLJ21369, PFDN6

Down-regulated or lower (300):
AASS, ABHD14A, ACTR5, ACTR8, ADAM20, ADM2, ADRA1D, AGA, AGMAT, AHCYL1, AMELY, AMIGO2, ANXA2P1, APAF1, APBA3, ARG2, ARMCX5, ARR3, ATF2, ATG10, ATG12, ATG4B, ATXN8OS, B4GALT7, BANP,
BBS10, BCL2L10, BOLA1, BPY2, BRD7P3, BTBD7, C1orf50, CAPN10, CCDC30, CCDC93, CCL27, CD44, CDC14B, CDC42EP2, CDH8, CDK10, CEACAM21, CEP104, CEP250, CERNA1, CHMP4A, CNGB3, COG5, COPS7A, COQ6,
CPLANE1, CRABP2, CRHR2, CTBS, CTDP1, CYP2U1, CYTH1, DBT, DCAF17, DCC, DDAH1, DDIT4, DDO, DGKE, DIAPH2-AS1, DIPK1A, DKFZP434C153, DLGAP1, DNAH2, DSCAM, DTNB, EIF5B, ENSA, EPCIP, ERBB3,
ESS2, EXOC7, EXOG, EYA3, FAABTP, FAAH, FAM106A, FAM149B1, FAM174B, FAM76A, FAM86B1, FAM86C1P, FAM90A1, FCGR1A, FN3K, FOXE3, FOXM1, FOXN1, FUT6, GABRA4, GAPDH, GATB, GDF15, GEMIN8, GGA3,
GMEB1, GNA12, GPATCH4, GPR107, GPR3, GPX5, GRB10, GRK6, HABP4, HADHB, HEMK2, HFE, HLCS, HMG20B, HOXC13, HSD17B4, HUNK, IDH1, IFNA6, IFT22, IKZF2, IL36R, INTS7, IQCK, IRAK4,
IVD, JMJD7, KAT6B, KCNA10, KCNAB3, KCNJ10, KCNMB2, KCTD13, KDM4C, KIAA0087, KIF24, KMT2A, KNL1, KPLCE, KPNA6, KRT35, KRT38, KRT85, KRTAP1-3, KRTAP2-4, KRTAP4-7, KSR1, L2HGDH, LCOR, LGALS13,
LLPH, LNPEP, LOC100127972, LOC100130331, LOC100287483, LOC100294145, LPCAT3, LRRC40, MAP1A, MAPK4, MAPK9, MASP1, MGAT5, MKRN3, MMP27, MOCS2, MR1, MRPS15, MRPS18C, N4BP3, NAA80, NAGLU, NDUFAF5, NENF, NOL12,
NOS1, NPHS1, NRF1, NSUN7, NTNG1, OCLM, OPN1SW, OPRL1, OR12D2, OR1E1, OR1F1, OR2B2, OR2H2, OR5I1, OR6A2, OR7C1, OTUB2, PADI3, PANK4, PASK, PCDH11Y, PDCD2, PDZD7, PHF20L1, PLEKHM1,
POFUT2, POLM, POU6F1, PPIG, PPP2R2D, PRDM5, PRKAA2, PRKACG, PRKN, PSG11, PSRC1, RAB33B, RABIF, RAP1GAP, RARS2, RBFA, RBP3, RECQL5, RFNG, RHOT2, RIOX2, RNF2, RORC, RPL12, RPL21,
RPL23A, RPL24, RPL37, RPL6, RPL7A, RPLP0, RPLP1, RPS13, RPS14, RPS15, RPS15A, RPS18, RPS24, RPS3A, RPS6KA6, RRP1, RWDD2A, SCFD1, SCLY, SDHAF3, SEC24D, SFI1, SFSWAP, SIN3B, SKAP2,
SLC25A30, SLC29A2, SLC5A7, SLCO1A2, SLITRK2, SLITRK3, SMG6, SNX27, SPG11, SPTLC2, SPX, SRPX2, STAM2, STX2, TAAR2, TBX1, TCP1, TFB1M, TMEM238L, TNFRSF1A, TNK1, TPI1, TPT1, TRAK2, TRAV8-3,
TRIM2, TRIM33, TRMT61B, TRMT9B, TUT4, ULK4, USP5, VWA7, WASHC4, WDCP, WNT10B, WTAP, XIST, ZBTB25, ZC2HC1C, ZHX3, ZIC4, ZMAT5, ZNF10, ZNF205-AS1, ZNF208, ZNF669, ZNF76, ZNF79, ZSCAN32
